oxybenzone-5410
Homo sapiens, Harmonizome dataset CMAP Signatures of Differentially Expressed Genes for Small Molecules

Set type: small molecule perturbation
Association: gene-small molecule associations by differential expression of gene following small molecule perturbation
Measurement: gene expression by microarray

Increased expression (97):
KIDINS220 MAPK8 PTCRA SIM2 COPE TRIM29 SLC1A1 LINC03124 SIPA1 SLC7A11 LDLRAD4 IFIT5 TOP3B KLF12 ADAM23 SGCB TMLHE DDX60 GPC1 NEUROD1 BCL2L10 MAFF MEF2D PMEL TCP11
LRP5L PRSS53 GSDME CLTC PDCD1 CNR2 ALDOB INHBE CDC14B LCOR PARP11 PROX1 THNSL2 SMARCD3 FMO5 SLC35E2A PRKCB FGF4 LONP2 ARHGEF28 LMAN1 CACNA1D VCX2 UBXN1 DOK5
BORCS6 OR7E24 SH2D3A TNFSF18 BHMT2 KLHL25 ZBTB18 ALK EGR2 TBC1D2B COL1A1 NNAT CELP IFI6 MLXIP SERPINB8 SIK3 IFNA17 KRT6B IFITM1 COMT PPP5C CBFA2T2 ZNF532 DAPK2
TMOD1 LRP12 OASL ALDH1B1 GABRB2 CHAC1 AASS FCER1G FSTL3 KIF21B NOS1 PRSS3 WDTC1 MTCL2 TCP10L3 IFIT1 NOVA2 MAPRE2 SWAP70 MBL1P MDM2 MSR1

Decreased expression (100):
- ABTB2 (ankyrin repeat and BTB domain containing 2)
- ACVR2A (activin A receptor type 2A)
- ACVR2B (activin A receptor type 2B)
- AKR1B10 (aldo-keto reductase family 1 member B10)
- ARHGDIG (Rho GDP dissociation inhibitor gamma)
- ARL15 (ARF like GTPase 15)
- ATP6V1G2 (ATPase H+ transporting V1 subunit G2)
- B9D2 (B9 domain containing 2)
- BAG4 (BAG cochaperone 4)
- BAP1 (BRCA1 associated deubiquitinase 1)
- BCL11B (BCL11 transcription factor B)
- BCL9 (BCL9 transcription coactivator)
- C1orf159 (chromosome 1 open reading frame 159)
- CCZ1B (CCZ1B vacuolar protein trafficking and biogenesis associated)
- CFAP44 (cilia and flagella associated protein 44)
- CHM (CHM Rab escort protein)
- CHRM3 (cholinergic receptor muscarinic 3)
- CINP (cyclin dependent kinase 2 interacting protein)
- CLIC2 (CLIC family member 2)
- CRIP1 (cysteine rich protein 1)
- CTNNBIP1 (catenin beta interacting protein 1)
- CUZD1 (CUB and zona pellucida like domains 1)
- CYP4F11 (cytochrome P450 family 4 subfamily F member 11)
- DEAF1 (DEAF1 transcription factor)
- DNAJC28 (DnaJ heat shock protein family (Hsp40) member C28)
- DTX4 (deltex E3 ubiquitin ligase 4)
- DUSP2 (dual specificity phosphatase 2)
- DYRK3 (dual specificity tyrosine phosphorylation regulated kinase 3)
- ELOA2 (elongin A2)
- EPB41L5 (erythrocyte membrane protein band 4.1 like 5)
- EPHX2 (epoxide hydrolase 2)
- EPPK1 (epiplakin 1)
- ERN2 (endoplasmic reticulum to nucleus signaling 2)
- FILIP1L (filamin A interacting protein 1 like)
- FOXN2 (forkhead box N2)
- GALK1 (galactokinase 1)
- GARRE1 (granule associated Rac and RHOG effector 1)
- GDAP1 (ganglioside induced differentiation associated protein 1)
- GJA9 (gap junction protein alpha 9)
- GLB1L2 (galactosidase beta 1 like 2)
- GMPR (guanosine monophosphate reductase)
- HERC6 (HECT and RLD domain containing E3 ubiquitin protein ligase family member 6)
- HOXC11 (homeobox C11)
- INKA2 (inka box actin regulator 2)
- ITPKB (inositol-trisphosphate 3-kinase B)
- KLF2 (KLF transcription factor 2)
- KLF7 (KLF transcription factor 7)
- MAP3K1 (mitogen-activated protein kinase kinase kinase 1)
- MFAP2 (microfibril associated protein 2)
- MTA2 (metastasis associated 1 family member 2)
- MTCL1 (microtubule crosslinking factor 1)
- MXD3 (MAX dimerization protein 3)
- NAA80 (N-alpha-acetyltransferase 80, NatH catalytic subunit)
- NCAM2 (neural cell adhesion molecule 2)
- NFKBIL1 (NFKB inhibitor like 1)
- NME5 (NME/NM23 family member 5)
- NPY5R (neuropeptide Y receptor Y5)
- PIGZ (phosphatidylinositol glycan anchor biosynthesis class Z (Gwada blood group))
- PRODH (proline dehydrogenase 1)
- PRR14L (proline rich 14 like)
- PTK6 (protein tyrosine kinase 6)
- PTPRCAP (protein tyrosine phosphatase receptor type C associated protein)
- QPCT (glutaminyl-peptide cyclotransferase)
- RAI2 (retinoic acid induced 2)
- RHPN1-AS1 (RHPN1 antisense RNA 1)
- RIN2 (Ras and Rab interactor 2)
- RNF123 (ring finger protein 123)
- RPL13P5 (ribosomal protein L13 pseudogene 5)
- S100A9 (S100 calcium binding protein A9)
- SERPINA5 (serpin family A member 5)
- SIRT6 (sirtuin 6)
- SIX1 (SIX homeobox 1)
- SLC16A10 (solute carrier family 16 member 10)
- SLC25A22 (solute carrier family 25 member 22)
- SLC2A6 (solute carrier family 2 member 6)
- SLC46A3 (solute carrier family 46 member 3)
- SLIT2 (slit guidance ligand 2)
- SND1-IT1 (SND1 intronic transcript 1)
- SP1 (Sp1 transcription factor)
- SPRYD7 (SPRY domain containing 7)
- STEAP3 (STEAP3 metalloreductase)
- TAB1 (TGF-beta activated kinase 1 (MAP3K7) binding protein 1)
- TMEM183A (transmembrane protein 183A)
- TMEM242 (transmembrane protein 242)
- TMUB2 (transmembrane and ubiquitin like domain containing 2)
- TPRA1 (transmembrane protein adipocyte associated 1)
- TRAPPC14 (trafficking protein particle complex subunit 14)
- TRPV1 (transient receptor potential cation channel subfamily V member 1)
- TTC28 (tetratricopeptide repeat domain 28)
- TTC33 (tetratricopeptide repeat domain 33)
- USP20 (ubiquitin specific peptidase 20)
- VEGFB (vascular endothelial growth factor B)
- VWA1 (von Willebrand factor A domain containing 1)
- YIF1B (Yip1 interacting factor homolog B, membrane trafficking protein)
- ZBTB22 (zinc finger and BTB domain containing 22)
- ZDHHC14 (zDHHC palmitoyltransferase 14)
- ZFHX3 (zinc finger homeobox 3)
- ZMAT5 (zinc finger matrin-type 5)
- ZNF442 (zinc finger protein 442)
- ZNF552 (zinc finger protein 552)
